Organism: Homo sapiens
Source: Harmonizome dataset Carcinogenome Chemical Perturbation Carcinogenicity Signatures
Set type: small molecule perturbation
Association: gene-small molecule perturbation associations by differential expression of gene following small molecule perturbation
Measurement: gene expression by L1000 assay

Increased expression (19):
COMP, AGL, CEBPD, HMOX1, CXCL2, MAP7, ADGRE5, PAF1, PPARG, EAPP, RTN2, PLEKHJ1, PKN1, LAP3, RAP1GAP, PRR7, SCGB2A1, TXNRD1, CPSF7

Decreased expression (13):
- UBE3C (ubiquitin protein ligase E3C)
- MSMO1 (methylsterol monooxygenase 1)
- KIF14 (kinesin family member 14)
- CD81 (CD81 molecule)
- ALDOC (aldolase, fructose-bisphosphate C)
- INSIG1 (insulin induced gene 1)
- STUB1 (STIP1 homology and U-box containing protein 1)
- RPA3 (replication protein A3)
- RRAGA (Ras related GTP binding A)
- PRCP (prolylcarboxypeptidase)
- CREB1 (cAMP responsive element binding protein 1)
- CARMIL1 (capping protein regulator and myosin 1 linker 1)
- CALCB (calcitonin related polypeptide beta)

Gene set: CRCGN015_MCF10A.WT.HP_24H:B13
hp163 perturbation at 24 h in MCF10A.WT.HP (Carcinogenome)
